# 3d TAC

Organism: Rattus norvegicus
Source: Enrichr library TG GATES 2020
Set type: genes differentially expressed in rat or human cells and tissues after a compound
Resource: https://toxico.nibiohn.go.jp/english/

Genes (285):
Tk1, Trim36, Tjp3, Plin2, Kif20a, Egr1, Mbnl3, Prkci, Lrrc8c, Itsn2, Ubash3a, Mcts2, Rassf6, Shcbp1, C2h4orf46, Mfap3, Herpud1, Klf2, Me1, Tubb2a, Acyp1, Cry2, Map4k4, Enc1, Borcs8,
Dut, Crebrf, Nupr1, Aurka, Fmo3, Tkt, Hnrnpd, Pclaf, Inhbe, Naa15, Hdgf, Adss1, Cldn25, Srsf5, Fam13a, Kifc1, Usp10, Lgalsl, Slc10a2, Cxcl1, Marveld1, Cep170, Glcci1, Hes1, Nedd9,
Dtymk, Ect2, Arhgef26, Rab2b, Gars1, Hnrnph1, Krcc1, P2ry2, Prc1, Col1a2, Rpa1, Ccna2, Dcun1d2, Bub1, Ip6k2, Xiap, Usp2, Stac3, Ccnb2, Mup4l1, Lpin1, Arrdc3, Rasgef1b, Proser2, G3bp2,
Tle1, Edem1, Cdc42ep4, Thoc5, Ccnb1, Slc40a1, Mcm6, Gpr146, Extl1, Odc1, Cdca3, Olr59, Sirt5, Ppih, Pbk, Rab30, Fcna, Gstp3, Tmem252, Cyp1a1, Slc22a8, Scrn3, Acly, Ggct, Mki67,
Arl6ip1, Slc25a25, Psmc6, Rnpc3, Prmt2ip, Inmt, Miox, Nr0b2, Mt2, Cd63, Cdkn3, Tsku, Cdc20, Atp6v0e2, Zfp90, Rbm7, Osbpl11, Cyp1a2, Fabp5, Fkbp11, Cyp27b1, Foxo3, Cyp4v3, Scly, Mfsd2a,
Plin3, Rnf125, Nfe2l2, Pde4b, Slc6a13, Gadl1, Nr1d2, Gad1, Cenpl, Ppif, Ddx39b, Nrip1, Spsb1, Spin2b, Pla2g12a, L2hgdh, Ube2c, Tnrc6a, Mkrn1, Slc46a1, Kif20b, Sh3bp5, Cenpk, Soat1, Itga2b,
Nr1d1, Smc2, Def8, Nat8, Dusp6, Timm9, Crybg2, Smc4, Tmem97, Mapkapk5, Rbl1, H2ax, Klf9, Cpt1a, Alas1, Krt10, Gucy1b2, Mgll, Htatip2, Mmgt1, Nusap1, Rrm1, Mrps35, Gpr108, Rfc4,
Tnfsf13, Glyatl2, Ttc13, Tacc3, Cdkn2c, Irs3, Ccl4, Tcf19, Ppp1r10, Polb, Arhgap11a, Ptpn21, Ermard, Kif11, Slc38a3, Spc25, Otub2, Tstd3, Retreg1, Fasn, LOC100912449, Plaa, Zfp518b, Klf3, Spc24,
Cdk1, Poteml2, Aurkb, Slc25a45, Csrp1, Mcur1, Il6r, Msra, Greb1l, Slc35b1, Zfp958l1, Cldn10, Amacr, R3hdm2, Col1a1, Reep6, Ces1d, Epm2aip1, Bmp4, Hnrnpa3, Pdk1, Ethe1, Hyls1, Obp3, Tubb5,
Pkdcc, Hjv, Irf5, Gtf2f1, Bkgd, Sgk1, Eif1a, Elovl6, Kiaa0232, Nfil3, Lmnb1, Top2a, Pklr, Adipor2, Knstrn, Ubxn4, Itgae, Mab21l3, Gadd45a, Pou2f3, Wsb1, Slc13a4, Akr7a3, Gys2, Tm7sf2,
Eml4, Pgpep1, Tubb4b, Eef1e1, Tmed5, Racgap1, Ltv1, Gpnmb, B3gnt2, Scd, Lurap1l, Slco1a6, Cavin3, Synpo, Clec4a3, Wdr91, Fam110a, Papss2, Tsc22d3, Crem, IFI211, Zfp266, Lcn2, Cks2, Slc34a2,
Cmss1, Smc5, Inhba, Cenpf, Hyou1, Islr, Zfp354a, Zfp189, Mphosph10, Gpam
